CPC012 HT29 6H-BRD-K93760529-10.0
Homo sapiens, Enrichr library LINCS L1000 Chem Pert

Set type: genes differentially expressed after treatment with a drug or compound
Resource: https://clue.io/

Up-regulated or higher (14):
- AGPAT1 (1-acylglycerol-3-phosphate O-acyltransferase 1)
- ALMS1 (ALMS1 centrosome and basal body associated protein)
- ATP5MJ (ATP synthase membrane subunit j)
- BIRC3 (baculoviral IAP repeat containing 3)
- CACNA1I (calcium voltage-gated channel subunit alpha1 I)
- DDX31 (DEAD-box helicase 31)
- DOCK6 (dedicator of cytokinesis 6)
- HMOX1 (heme oxygenase 1)
- IFNW1 (interferon omega 1)
- ITGA8 (integrin subunit alpha 8)
- KRT31 (keratin 31)
- KRT38 (keratin 38)
- NTRK2 (neurotrophic receptor tyrosine kinase 2)
- NVL (nuclear VCP like)

Down-regulated or lower (3):
- C1orf54 (chromosome 1 open reading frame 54)
- CIAPIN1 (cytokine induced apoptosis inhibitor 1)
- ABLIM1 (actin binding LIM protein 1)
